# gemcitabine

Organism: Homo sapiens
Source: Harmonizome dataset LINCS L1000 CMAP Chemical Perturbation Consensus Signatures
Set type: small molecule perturbation
Association: gene-small molecule associations by differential expression of gene following small molecule perturbation
Measurement: gene expression by L1000 assay

A 2'-deoxycytidine having geminal fluoro substituents in the 2'-position. An inhibitor of ribonucleotide reductase, gemcitabine is used in the treatment of various carcinomas, particularly non-small cell lung cancer, pancreatic cancer, bladder cancer and breast cancer. (Chemical Entities of Biological Interest Ontology, CHEBI_175901)

Increased expression (1):
CDKN1A

Decreased expression (1):
- PLK1 (polo like kinase 1)
